GSE90552 1 V 0 VALPROIC ACID HUMAN
Homo sapiens, Enrichr library RummaGEO DrugPerturbations 2025

Study: GSE90552
Set type: genes differentially expressed after treatment with a drug or compound
Resource: https://rummageo.com/

Up-regulated or higher (1237):
AASS ABAT ABCA3 ABCB1 ABCB11 ABCB4 ABCD2 ABCG4 ABHD2 ABHD6 ABI2 ACSF2 ACSL4 ACVR2B ADAM11 ADAM22 ADAMTS3 ADAMTS6 ADAMTS7 ADCYAP1 ADGRA2 ADGRB1 ADGRB2 ADGRG1 ADGRL1
ADGRL3 AFAP1L1 AFAP1L2 AGAP1 AGFG1 AGRN AHCYL2 AHR AJM1 AJUBA AKR1B1 AKT3 AKTIP ALDH1A1 ALDH2 ALDH3A2 ALOXE3 ALS2CL AMHR2 AMIGO2 AMN AMOT AMOTL1 ANK1 ANKRD13B
ANKRD34A ANKRD6 ANO10 ANO5 ANXA5 ANXA6 AP1S1 APBB1 APLP1 APOE APP AQP3 ARAP3 ARFGEF3 ARFIP1 ARG2 ARHGAP18 ARHGAP31 ARHGAP39 ARHGEF10 ARHGEF25 ARHGEF26 ARHGEF40 ARHGEF9 ARID5B
ARL10 ARL15 ARMC9 ARMCX2 ARMH4 ARPC5 ART4 ASAP3 ASCL2 ASIC1 ASPHD1 ASPHD2 ASPNAT ATP1A3 ATP6V0A1 ATP6V0D1 ATP6V0E2 ATP6V1A ATP6V1C1 ATP6V1F ATP8B1 ATP8B2 ATXN1 AVPR1A B4GALNT1
BACE1 BACH2 BAG3 BAIAP3 BASP1 BATF3 BBS7 BBX BCAN BCAR1 BCAS4 BCL11B BCL2L11 BCL6B BEGAIN BEX2 BEX3 BEX5 BIK BMAL1 BMERB1 BMP2K BMP8B BMPR1A BMPR2
BRD3OS BRSK2 BST2 BTK BTN2A2 C11orf96 C12orf75 C14orf132 C19orf81 C1D C1orf115 C2CD4C C2orf81 CA1 CA2 CA3 CABCOCO1 CACNA1H CACNA2D2 CACNB3 CACNG8 CADM3 CADM4 CALB2 CALHM2
CALM1 CAMK2D CAMK2N1 CAMSAP3 CAMTA1 CAPN5 CARD10 CARD11 CARMIL3 CASKIN1 CASKIN2 CASTOR1 CAV1 CAVIN1 CAVIN4 CBL CBR1 CBR3 CBR4 CBX1 CBX6 CCDC136 CCDC184 CCDC74A CCL2
CCM2L CCN3 CCNJL CCR5 CCRL2 CCSER1 CD2 CD22 CD226 CD276 CD2AP CD4 CD40 CD47 CD70 CDC40 CDC42EP1 CDC42EP3 CDH2 CDH23 CDK18 CDK5 CDKN2A CDO1 CDR2L
CEACAM21 CELSR2 CELSR3 CEP126 CEP170B CEP85L CERS1 CERS4 CES3 CFAP91 CFH CGN CGREF1 CHCHD6 CHD7 CHLSN CHRM4 CHRNA3 CHRNA5 CHST3 CHST7 CHST8 CHSY3 CKB CLASP1
CLCN5 CLEC16A CLIC6 CLIP3 CLTCL1 CMPK2 CMTM8 CNKSR3 CNN3 CNOT12 CNRIP1 CNTN1 COL15A1 COL25A1 COL27A1 COL8A2 COLQ COPZ2 CORIN CORO6 COTL1 CPEB4 CPOX CR1L CRABP1
CREB3L1 CREB5 CRIP3 CRK CSGALNACT1 CSPG5 CTDSP2 CTNND2 CTSH CTTNBP2 CTTNBP2NL CTXN1 CUEDC1 CX3CR1 CYB5A CYB5R4 CYP26A1 CYP2J2 CYP2S1 CYP2U1 CYP4F22 CYRIA CYSTM1 DAB2IP DACT1
DBI DBN1 DBNDD2 DCTN3 DDN DECR1 DEF8 DENND2C DGKH DHRS9 DHTKD1 DIRAS1 DIXDC1 DLC1 DLG5 DLGAP4 DLL1 DNAI3 DNAJB5 DNAJC12 DNAJC18 DNAJC6 DNM1 DOC2A DOCK3
DOCK4 DOCK6 DPF1 DPF3 DPY19L1 DPYSL2 DPYSL5 DST DTX4 DUSP5 DUSP9 DYNC2H1 DYNLT3 DYRK2 DZIP1 EBF4 ECRG4 EDA EEF1A2 EFNA3 EFNB2 EFNB3 EFR3B EHD2 EHD3
EHD4 EIF4E3 ELAPOR2 ELOVL2 ELOVL4 EMSY ENAH ENC1 ENO2 ENPP5 EPB41L1 EPB41L2 EPHA4 EPHB3 EPHB4 EPN2 EPOP EPS8 ERICH2 ERRFI1 ERVMER34-1 ESAM ESYT3 ETNK2 ETS1
ETV4 ETV5 EVI5L EXOC6B EXPH5 F5 FAH FAM131B FAM131C FAM133A FAM171A2 FAM171B FAM20C FAM219A FAM229B FAM234B FAM43B FAT1 FBLN1 FBLN2 FBLN5 FBXL15 FEV FGD1 FGF12
FGF13 FGFR1 FGFR4 FGL2 FIG4 FKBP1B FKBP4 FLNC FMNL2 FNDC1 FNDC4 FOXC1 FOXD1 FOXL2 FOXO1 FOXP4 FRAS1 FRRS1 FSCN1 FSD1 FSTL1 FUOM FUT8 FYCO1 FYN
FZD4 FZD7 GABBR1 GABRB2 GABRQ GAD1 GALNT10 GALNT18 GAS1 GATA2 GBP1 GBP5 GDAP1 GDF2 GDI1 GDPD5 GFI1B GGT7 GIPC1 GIPR GJA3 GJD3 GKN1 GLB1L2 GLI1
GLI2 GLIPR2 GLIS2 GLO1 GNAI1 GNAZ GNB3 GNG10 GNG12 GNG2 GNL1 GNPDA1 GOLGA7B GPC1 GPC3 GPC5 GPD1L GPR137C GPR141 GPR142 GPR153 GPR155 GPR160 GPR161 GPR162
GPR173 GPR176 GPRASP1 GPRASP2 GPRIN1 GPRIN3 GRB14 GRHL1 GRIK3 GRIK4 GRIK5 GRIN2D GRK5 GRN GRTP1 GSN GSTA4 GSTM2 GSTO2 GTF2IRD1 GULP1 GXYLT2 GYG2 GYPE HABP4
HAPLN3 HAPLN4 HBE1 HCK HDGFL3 HDX HECTD3 HEG1 HES7 HIGD1A HIP1 HIP1R HIVEP3 HLA-B HLA-DRB3 HMGN5 HOMER1 HOXB5 HOXB9 HPGDS HS6ST1 HS6ST2 HSBP1 HSPA12A HSPA2
HSPG2 HTR1B ICAM5 ID2 IFI27L2 IFI30 IFI6 IFT57 IFT81 IGDCC4 IGF2R IGFBP2 IGFBP4 IGSF1 IGSF3 IGSF8 IGSF9B IL21R IL7 INPP4B INSIG2 INSRR IQSEC1 IQSEC2 IRS1
ISYNA1 ITGA10 ITGA7 ITGAM ITGB5 JAG2 JAKMIP2 JAM3 JCAD JPH4 KATNB1 KBTBD8 KCNC3 KCNC4 KCNH3 KCNIP3 KCNK15 KCNMB4 KCNQ1 KCNT2 KCTD12 KCTD17 KIAA0513 KIAA1671 KIF19
KIF1A KIF1C KIF3A KIF3B KIF5A KIF5C KIFC2 KIRREL1 KIRREL2 KISS1R KLC3 KLF15 KLF8 KLHDC8B KLHL17 KLK1 KREMEN1 KREMEN2 KRT19 L3MBTL3 LAMA5 LAMB1 LANCL3 LAPTM5 LARGE1
LARGE2 LARP6 LAYN LDAF1 LDHD LDOC1 LEF1 LIMA1 LIPG LITAF LMCD1 LMTK3 LNX1 LOC102724023 LOC102724560 LONP1 LONRF3 LOXL1 LPCAT2 LPIN1 LPL LPP LRAT LRATD2 LRCH2
LRFN1 LRFN3 LRP2 LRP6 LRRC2 LRRC20 LRRC3 LRRC75A LRRN2 LTBP4 LTK LY6E LYPD6 MACC1 MAD2L2 MAGED4 MAL2 MAML2 MAMLD1 MAN1C1 MANSC1 MAOA MAP1B MAP3K10 MAP3K12
MAP3K15 MAP4K4 MAP7D2 MAP9 MAPK11 MAPRE3 MAPT MARCHF3 MARCHF9 MARCKS MAST3 MAST4 MB21D2 MCAM MCOLN3 MCU MDFI MDK MEGF8 MEIS2 MELTF METAP1 METAP2 METRN MFGE8
MICAL1 MICU1 MISP3 MITF MLF1 MLLT11 MMD MMP15 MMP16 MPP2 MPP3 MPZ MRC2 MSANTD3-TMEFF1 MSX2 MT2A MTA3 MTMR6 MTSS1 MXI1 MXRA7 MYBL1 MYCBP2 MYCL MYH10
MYO10 MYO1D MYO1E MYO3B MYO6 MYORG NACAD NALF2 NAMPT NAP1L3 NAT8 NAV1 NAV2 NBEA NCAM1 NCKAP1 NCKAP1L NCS1 NDRG2 NDRG4 NEDD4L NEFH NEGR1 NEK6 NES
NEXMIF NF1 NFATC4 NGFR NHERF2 NID1 NID2 NLGN2 NLRP6 NME7 NOTCH3 NOVA1 NPDC1 NPR1 NPTX2 NR5A2 NRBP2 NRGN NRIP3 NRSN2 NRXN2 NSG1 NSMF NTF3 NTN1
NTRK1 NTS NUDT10 NUDT11 NUDT16 NUDT4 NXPH3 NXPH4 NYNRIN OAT OCRL ODAD3 OGDHL OLIG2 ONECUT2 OPTN OSBPL6 OSTF1 OTULINL OXCT2 OXR1 P3H3 PACSIN3 PADI2 PAIP2B
PALD1 PALLD PAPLN PAQR3 PAQR5 PARD3 PARD3B PARD6G PAWR PCBP3 PCBP4 PCGF2 PCNX2 PCP4L1 PCSK1N PDE4A PDE9A PDGFC PDGFRB PDK2 PDLIM4 PDZD4 PEAK1 PECR PEG10
PEG3 PELI1 PELI3 PEPD PFKM PFN2 PGAP1 PGBD5 PGM2L1 PHETA1 PHF21B PHLDA2 PHLDB1 PI4K2A PIANP PIGF PIK3C2B PIK3R5 PINK1 PIP4P2 PITPNM1 PKDCC PKIA PKN1 PKP2
PLBD2 PLCB3 PLCXD2 PLEKHA5 PLEKHA7 PLEKHA8 PLEKHF2 PLEKHG3 PLEKHG5 PLEKHH1 PLEKHH2 PLPP3 PLS1 PLS3 PLSCR3 PLXNA1 PLXNA2 PLXNA4 PMP22 POC1B PODXL POU4F1 PPA1 PPFIA3 PPFIBP1
PPFIBP2 PPIC PPM1E PPM1J PPM1L PPM1N PPP1R12C PPP1R13B PPP1R14A PPP1R9B PPP2R2B PPP2R3A PPP3CA PPP4R4 PRAF2 PRCP PRDM8 PREPL PRKCA PRKCB PRKCH PROCR PROS1 PRPF40B PRR36
PRRG1 PRRT2 PRRT4 PRXL2A PRXL2B PSD3 PSMB9 PTGFRN PTGR1 PTK2 PTMS PTPN13 PTPN5 PTPRF PTPRR PTPRS PTPRU PURG PVALB PXDN RAB11FIP5 RAB26 RAB29 RAB30 RAB31
RAB3B RAB3C RAB3IL1 RAB3IP RAB6B RABAC1 RADX RAI14 RALB RAP1GAP RAP2A RAPGEF4 RARG RASAL1 RASAL2 RASD2 RASGEF1A RASSF4 RBFOX2 RBM11 RCAN1 RCN3 RCOR2 RECK REEP2
RELL2 RGS10 RGS9BP RHOC RHOU RHPN2 RIMS3 RIPOR1 RLN2 RNASEK RNF144A RNF150 RNF187 RO60 ROBO1 ROPN1L RORA RPP25 RPS6KA2 RPS6KL1 RPSA2 RRAGD RRAS RRAS2 RSAD2
RTL8B RTL8C RTN2 RTN4RL1 RTN4RL2 RUNDC3A RUNDC3B S100A10 S1PR5 SAMD14 SAMD4A SAMHD1 SAMSN1 SBF2 SBK1 SCAMP1 SCAMP5 SCART1 SCD5 SCGN SCML1 SCN1B SCN4A SCN5A SCN8A
SCN9A SCPEP1 SCRN1 SCUBE1 SDC1 SDK1 SDSL SEC14L1 SEC14L2 SECTM1 SELENON SELENOW SEMA3F SEMA4F SEMA6B SEPTIN3 SEPTIN4 SERTM1 SEZ6L2 SFMBT2 SFRP4 SFRP5 SFTPA2 SFXN3 SGTB
SH2D5 SH3GL3 SH3PXD2B SHC2 SHFL SHISA7 SHISA8 SHROOM2 SHROOM4 SIAH3 SIGLEC14 SKAP1 SLAIN1 SLC12A9 SLC15A3 SLC16A10 SLC16A11 SLC16A2 SLC17A5 SLC17A7 SLC22A17 SLC22A31 SLC25A23 SLC25A39 SLC25A4
SLC27A1 SLC30A3 SLC35D4 SLC35E4 SLC38A6 SLC39A14 SLC41A1 SLC43A2 SLC44A2 SLC4A11 SLC4A3 SLC4A8 SLC6A8 SLC7A3 SLC8A1 SLC8A3 SLC9A5 SLC9A7 SLCO2B1 SLCO3A1 SLITRK5 SMAD6 SMAGP SMARCA1 SMARCD3
SMIM29 SMKR1 SNAP25 SNAPC2 SNCA SNN SNPH SNRPN SNTA1 SNTB2 SNX2 SNX30 SOBP SOS1 SOX13 SOX8 SPAG16 SPARC SPEG SPNS1 SPRED1 SPRED2 SPRING1 SPSB4 SPTBN4
SRGAP2 SRGAP2C SRPX SRRM3 ST3GAL5 ST6GALNAC3 ST6GALNAC5 ST8SIA2 ST8SIA6 STARD13 STC2 STK32B STON2 STOX2 STRBP STRIP2 STX1B STX6 STXBP1 SULT4A1 SUSD3 SV2A SYCP2 SYCP2L SYN1
SYPL2 SYT12 SYT6 SYT7 SYTL2 SYTL4 TAMALIN TANC2 TBC1D1 TBC1D12 TBC1D16 TBC1D19 TBC1D9 TBPL1 TBX21 TCAF2 TCEA2 TCEA3 TCEAL2 TCEAL5 TCEAL6 TCF15 TCF7 TCF7L2 TCHH
TDRP TEAD1 TEAD2 TEAD3 TEK TET1 TFEB TGFB2 TGFBR3L THY1 TIAM1 TIMM8A TJP1 TJP2 TLE2 TLX2 TM6SF1 TMCC2 TMCC3 TMEM106C TMEM108 TMEM132A TMEM132E TMEM150C TMEM158
TMEM169 TMEM170B TMEM26 TMEM273 TMEM37 TMEM54 TMEM59L TMEM63C TMEM74 TMEM74B TMPRSS4 TMSB10 TMSB15B TMT1A TMTC1 TNFRSF12A TNFRSF21 TNFSF9 TNNT1 TOB1 TOM1L1 TOMM40L TP53I11 TP53RK TPD52L1
TPMT TRABD2A TRAM2 TRERF1 TRIM17 TRIM3 TRIM36 TRIM46 TRIM62 TRIM7 TRIP10 TRNP1 TRPC1 TRPM4 TSHZ3 TSKU TSPAN12 TSPAN13 TSPAN14 TSPAN5 TSPAN6 TSPAN9 TSTD1 TTC21A TTC39B
TTC9 TTYH2 TUB TUBB2A TUBB3 TUBB4A TUFT1 TXLNB TYRO3 UACA UBE2E2 UBTD1 UBXN11 UCHL1 UGCG ULBP1 UNC119 UNC13B UNC5B USP2 UST VANGL2 VASH2 VAV2 VDR
VIPR1 VNN2 VPS8 VSIG10L WASF1 WASF3 WDFY3 WDR17 WNK2 WNT7A WSCD1 WWC2 WWTR1 XK XKR7 XPR1 ZBTB47 ZC3H12B ZDHHC1 ZDHHC11 ZDHHC23 ZFHX2 ZFP90 ZFP92 ZHX3
ZIC2 ZNF367 ZNF385A ZNF462 ZNF483 ZNF488 ZNF518B ZNF560 ZNF703 ZNF774 ZNF90 ZSWIM6

Down-regulated or lower (1171):
KDM5D, PI4KB, THRAP3, MAU2, HNRNPM, H2AX, NIPSNAP2, ACY3, CIZ1, RPS15A, BICRAL, CEBPA, PECAM1, TOR3A, TMEM91, ITFG2, STS, RABGGTA, CXCR4, C11orf68, SLC12A2, MSRB3, CADPS, HNRNPC, FBXW5,
METTL16, SON, SPNS3, CCDC121, LRRC59, RGL4, MEPCE, MAEA, PPP1R9B, GTF2IRD2B, TMPO, ACSS1, DMAC2L, PRRC2A, NT5C, TRIP12, NEB, PHETA2, XPC, PSMD4, TTC27, TMEM254, SMPD4, DNAJC21, USP47,
KBTBD11, IL27RA, SARS2, RCC2, ZNF609, EHMT2, CDC5L, TGFBRAP1, CPLANE1, SLC35H1, TEN1, DUOX2, KAT6B, NFYC, CSDE1, WDR33, HDGF, PEX2, BANF1, RAN, GLMN, WDR55, COX17, TBC1D13, SKP1,
ANKRD36, TAF9, MLST8, COLGALT2, CTCF, CCDC88C, NEMP2, MAPK8IP3, CHADL, STAG2, KCTD15, TCERG1, MBNL3, ZFX, ZNF487, TAF15, MRPL37, TFDP1, NPM1, UBTF, EXD2, RGS3, TIMELESS, EIF4G1, PHTF1,
WDR6, PRMT7, WASF2, DTD1, IGFBP7, TRMT2B, FLT3, STK4, SLA2, APEX1, CHST12, MSH6, RPRD2, GATAD1, B3GAT3, STOX1, UPF3A, XBP1, STAB1, NUDT15, RPS24, NAT10, DIMT1, FBXO7, DNAJC5,
CNTRL, HAAO, KBTBD4, ELP5, IRF8, MYO5C, CD244, RPLP1, MCM7, TNRC18, DOCK8, SQSTM1, CCL28, KANSL3, RNF43, TIMCC, YDJC, SFXN4, TENT5D, SRSF5, ACSS2, IKBKB, BRD1, TET2, GUSB,
BRD2, BRCA2, PTX3, TRIM22, SH2B1, POGLUT3, DDX54, RPL21, RCN1, LMNB1, SMG9, ANP32B, CREB3L4, PRAM1, RBM3, BCS1L, CASP1, LRRC46, PISD, ARMC5, PPBP, POLDIP3, TLK1, UFC1, CTSO,
FAM117A, SYNCRIP, ZNF837, CCDC97, PDIA3, BAZ2B, ALYREF, GOLGA1, USP19, TOP2B, TOPORS, PRNP, CDC23, ORM2, CD40LG, ANAPC7, RCC1, MCM5, TENT5A, IBA57, IL4, HUS1, PRPF3, LRRC37B, AKT2,
PPIAL4E, FMNL1, SCAMP4, TTLL3, TLK2, F13A1, MDM4, PRP4K, WDR81, NAIF1, RBM15B, RBM4B, RASGRP2, SSR1, NCOR1, FUT4, DPF2, MXD1, AVEN, DIDO1, ACIN1, LSM14A, EIF4A1, SMPD3, TPT1,
ZC3HC1, UBAP2L, TPCN2, MT1H, DONSON, UHRF1, PMEPA1, METTL25, TAF1D, NCSTN, NUB1, GNL2, HNRNPU, SGF29, AKAP8, OGT, ATP6V1E2, KCNE3, ZFPL1, ATF7, CYB561A3, SNUPN, OSGEP, CENPS-CORT, PRPF6,
NIT2, SIRPB1, TAF6L, DCTN4, PHKA2, HCFC1, ST6GALNAC1, EGFL8, SLC38A1, JPT2, ZNF185, ECPAS, ATF5, LDLR, ICAM3, TMCO4, ZAP70, POLR2A, DCAF11, PUS1, TIFAB, MEAF6, CDK6, FAM168B, TNPO1,
ADPGK, MYD88, ING5, NOM1, CCAR1, DNAJC2, TES, ATIC, AGO2, ARTN, UBFD1, CASC3, FNBP4, ANKAR, HMGN2, TADA2A, ZBTB3, ADGRA3, MAP3K2, CASP3, SERPINB8, DTX3L, BCL7A, NUP205, TRAF5,
PRR12, RBM39, SFXN5, ANKRA2, TMEM220, DDX19A, CYSLTR2, ULK1, VAMP8, SLC39A3, TSGA10IP, UPF2, CUX1, SART1, CAPRIN1, SMYD2, JADE1, SLC26A2, CDK2AP1, ZNF490, CNNM3, VCP, S1PR4, YJU2, NHLRC4,
COG1, CNTROB, PQBP1, ARFGEF2, SPATA31H1, ADI1, SOAT2, CLEC3B, TYW1, CORO1B, GTF3C6, PBX2, AKT1S1, SETDB1, NKTR, PARP16, H2AC6, JARID2, DUS1L, ARID1B, SLC10A3, TMEM40, BTBD2, SRRM2, HSP90AA1,
PCBD2, USP21, ZNF3, METTL21A, SNTB1, NKG7, TDRD9, ANKRD10, PCDHB16, ERO1A, STAT5B, NUMA1, ATXN2L, RPL37, DERPC, RNF216, OPA3, NOL12, THNSL1, INTS5, PYM1, RXRB, GCN1, FAM53C, LRRC41,
USF3, TCAIM, CD163L1, ZC3H7B, C10orf105, DPP3, TXNRD2, MPDU1, CSF3R, IDNK, VEGFC, BAZ1B, RAB5IF, BDNF, FAM216A, MARF1, CCDC187, ZNF33B, RSL1D1, EIF3A, CHTOP, PHYHD1, QTGAL, PLPP5, GOLGA8M,
ALDH16A1, RPS3A, SRPRB, ZNF33A, EPC2, CKAP2, GNAS, TUBAL3, GNL3, UBAP2, DDX42, NAALADL1, LYRM1, SRP72, MICALL1, OTUD4, PTPRCAP, QRICH1, CRYBG1, SETD2, INTS7, PHF11, CD180, PCSK9, MSL1,
NEK3, TP53, PNN, FNBP1, PMF1-BGLAP, ATG16L2, ARMH1, PATL2, TAF8, KLHL21, HTATSF1, PPP4R3A, DROSHA, SPOUT1, SUPT16H, TFCP2, ANAPC5, SWSAP1, GTF2I, SF3A3, ZBTB8A, PRRG2, TXNDC11, MUS81, GPT,
MCM9, NR1H3, HSPBP1, ZNF740, CDAN1, PTBP1, TKT, U2AF2, DNASE1, YPEL3, ESPN, NSMAF, ZNF692, MAFG, YTHDF2, BANP, TRIB2, TARBP2, TELO2, BPTF, TFIP11, HMGB1, PHGDH, PGM1, VPS52,
NUCB2, ACTL8, PABPC4, SRPRA, HNRNPF, UHRF2, PIGL, LUC7L, ERAP1, CLCF1, STARD7, RPS5, ORAI2, TAPBPL, CDC6, ERMAP, CABIN1, MZF1, GOLGB1, NFKB1, P2RY2, PDE6G, PEMT, NT5C2, CASD1,
DHRSX, NOTCH1, OFD1, KDM6B, CTPS2, SLC5A6, RPS27, RFX8, TESMIN, GDI2, UNK, RPS9, SMIM5, AXIN1, ZNF76, MPEG1, KBTBD2, SIK3, HSPA8, C5, GPN1, RBBP7, ARSD, TOR1A, UBA2,
HNRNPH1, ANKRD12, DHRS11, MARVELD2, RHBDD3, KPNB1, RBM25, SLC9B2, GNE, RNASE3, FAM180B, CYP11A1, HPS4, EIF2D, NXF1, NDUFB9, NELFCD, IRF1, EVI2B, LRRC51, FKBP6, BRD4, ZKSCAN1, TATDN1, VRK2,
HSPD1, ZNF574, ZXDB, LARP7, ING4, MAZ, ZNF628, PIK3R2, SCCPDH, DENND6A, SPTBN2, TMED1, TRIM56, MNT, SPRY3, MYO9B, FUBP1, TMED4, TRMT11, RAB3GAP1, EIF3D, PNPLA1, CYREN, KPTN, GOLPH3L,
HIC2, BRPF3, ADH5, MYO15B, COQ10A, TMEM185B, GSTZ1, HENMT1, KAT7, MPO, PHF10, ORAI3, GPR174, CEP250, USP13, SFXN1, SEPTIN6, USP22, SURF4, UNKL, CUL7, NDUFA2, MKS1, GPR183, HMGN1,
PARP6, PRRC2B, OXER1, MAPK6, BFSP2, NOCT, NBPF11, ULK2, DIS3L, CEP192, DAZAP2, CHEK1, ZNF282, GK5, TRIM65, PSMC3, CNOT2, SAFB2, CEP135, SEPHS1, ARID2, ANKRD28, LAGE3, CASP6, TMCO6,
XRCC6, ZNF384, MARVELD1, TFRC, SF3A1, CPO, SNX15, PSMD2, ATL3, ZNF428, PTPN23, C8orf82, LUC7L3, TSR1, NPLOC4, FITM1, STX5, MBD4, SMG5, BCLAF1, ANAPC13, PAN3, INTS15, UBE2Z, CLIP1,
TMEM87A, PLEKHJ1, HGSNAT, REPIN1, SRRM1, SNRNP70, P2RY8, APOC1, H6PD, B3GALT6, ACADS, SELENBP1, BSDC1, ELF4, B9D2, NUP160, VDAC3, B3GNT8, JTB, PLAAT5, YPEL1, SLC22A16, ST20-MTHFS, C1orf162, ZXDC,
ZBTB22, CANX, RPAIN, ELOVL1, NUP188, NCBP3, BRCA1, ZFP64, CEBPG, SRSF11, DDX39B, ELANE, THAP9, ZBTB1, TRAPPC10, SPAG7, TBC1D24, HAL, FUCA2, RASSF1, HBB, EIF4ENIF1, GATD1, RFX5, PLAC8,
SUSD5, DDX6, STN1, ANKRD16, GNPNAT1, C22orf39, SEC31A, LAIR1, MUC1, TDG, HNRNPL, MROH8, MTA2, SERPINF1, PRSS57, STAT6, TYROBP, NDUFB2, LRG1, HNRNPUL2, MRPL41, USP36, CYB5D1, PRR22, RABEP2,
CRTAP, JADE2, PSMB10, SMC1A, DNAJA1, SRD5A3, BHLHA15, NOB1, C3AR1, MCRIP1, DEAF1, KAT8, POLE2, ZMYND11, C9orf43, LRP12, KAT2A, FIZ1, KAT5, BCL2L13, GLE1, UCK2, NGLY1, URAD, NMT1,
ANKLE1, GART, ZFY, ZBED3, BLNK, ACOX2, PLP2, TUBGCP5, SLTM, DAGLB, PATZ1, KIF20A, ZNF207, LPO, NEK8, TRIM16, ACACA, DIP2B, DNAJB12, EPC1, KLHDC2, FAIM, RBM34, ATP5MF, ADNP,
AASDH, MFSD2B, TRIM28, FBXO32, TP53I3, RNF125, FGD3, AKAP9, HSP90AB1, PKLR, UPF3B, FKBP2, SUPT6H, RGL2, CERS2, EXOSC6, MCCC2, AMIGO3, KCTD20, ZMAT1, SLC25A21, NDUFS3, APBB3, NR1H2, CFAP73,
IKZF2, DYRK1B, KRABD2, MRPL38, DDX17, UNC13D, GBE1, RPAP2, AKAP17A, RBM10, LIMD2, USP4, DCAF8, BORCS7, CLASP2, LRRC27, B3GLCT, TVP23C-CDRT4, MED12, NAA80, USP51, SLC3A2, DGCR8, NOP14, ETV6,
TRAF3, SPSB3, AGMAT, BSCL2, RAB40C, ZBTB35, CRACD, SMG1, FAM178B, NHEJ1, GRK2, SLC45A2, CRPPA, ANKRD17, ATAD5, PICK1, LRIF1, TFAP2E, ZC3H7A, QTRT1, PPOX, SETD6, ANKMY1, RERE, ATXN7,
DPEP2, RFWD3, SLC26A1, METTL9, DDI2, ATG13, PRPF8, S1PR1, KDM4A, ZNF746, SIPA1, CELF1, MTHFD1L, SMARCC1, SLC49A3, BTBD6, NSUN4, RBFA, TMEM39B, TRIM73, PRDM15, ZNF385D, MSRA, MTSS2, MYDGF,
MINDY4, EEF1A1, CREBBP, RNF169, ZC2HC1C, FNDC3A, TACC3, TMED2, TUBA1C, ZNF414, SLC35E2B, PARP10, CASP4, PCNT, SEC61A1, SMIM44, ANAPC1, STAT5A, TAOK3, USP11, ACSL5, USP24, WAC, KRT13, ERLIN1,
CCNI, BRD8, LYZ, PIGO, SERPINB1, EPS15L1, DHRS12, RBM5, AFG3L2, TFR2, AAAS, TMEM150B, AHCTF1, TNFAIP6, CENPV, COIL, PIP4K2B, IFI35, CWC25, TRMT61A, PTPN2, HYI, TFAP4, PCM1, ACOD1,
RFC4, PARN, ZBTB42, PPP1R3E, E2F3, RPL30, INF2, PEBP1, METTL3, ANKLE2, THOC6, CHERP, DNTT, CARD6, CDK12, PRDX3, BAG6, SF3B1, SMG8, FBXW4, NIN, THAP4, TUBB, CDKL1, CD84,
ZBTB7A, EHMT1, PRB4, SPG7, LTB, PIWIL4, RPS12, HECTD1, BCL7B, N4BP2, PIK3R1, DENND5A, SMARCB1, PTRHD1, UTP14A, FKBP11, ZZZ3, KEAP1, POLH, DENND10, PPIA, USF2, CUL4A, SETD1A, DAND5,
ZCWPW1, CHI3L1, RRAD, PBRM1, NRDE2, GFI1, ADAM9, TMEM106A, MZT2B, NIPAL2, DSCAM, UBB, CYP20A1, MRPS18B, ERN1, IDE, VPS72, RHBDF1, ANAPC16, NASP, VPS35L, PHF1, EIF4EBP3, FABP5, NSD1,
COL9A2, SLC19A1, RBM4, NLRP4, NUP98, NFE2, WDR45, UQCRC2, HDAC7, C2orf68, MLLT10, YWHAH, UBXN4, AP5S1, RPL7L1, PRDM11, FAM193A, GTF3C2, KDM2B, PNISR, RBBP4, RIOX2, AHSP, EIF4G2, YY1AP1,
GGA3, ENOSF1, MORC2, FSAF1, TBC1D10C, ZC3H6, SNRNP200, CYSRT1, SPPL2B, GEMIN4, EEF1B2, RAB27A, AP4M1, ACY1, LMAN1, FAM20B, NUP214, CPSF7, PALB2, MBOAT7, RNF24, CCR2, ATP13A1, DDB1, DDX27,
ORAI1, HMBOX1, PHF19, MCEMP1, TAF1, RAB4A, SRGN, SF3B3, NLRC4, SRP68, TNFSF13, MPZL3, VPS36, ITPR2, HGH1, AATF, SLC12A6, TNNT3, BMX, DHX37, LINGO3, CNOT1, ERLN, MRC1, TPM3,
RAB32, CHD3, RAB7B, TRAF3IP3, TBL1XR1, FKRP, EWSR1, DPEP3, PIGV, AHSA1, MUTYH, KIF2C, NPIPB3, PYGL, ZFAND2B, NLRP12, CNPY2, TINF2, HSF5, QARS1, RNF135, COQ8A, SLC35D2, CDC16, GANAB,
GMEB1, JOSD1, APOBEC3C, UIMC1, EXOSC10, KDM2A, MCRS1, RABIF, VILL, SPRYD3, EPHA10, POLE, ZMYM3, SRCAP, IFT122, CNPY3, PDS5A, CRTC1, TTLL12, RBM23, ARID3A, METTL8, TAPBP, DDX23, SLC25A15,
ASH1L, DNAJC4, NMI, VTA1, SMAD1, URGCP, CTTN, HINT1, GPR68, IRAK1, PCBP2, ZNF592, BAZ1A, MCMBP, MCM6, ABL1, SDR42E1, CTPS1, CFAP97, ENTR1, LGALS3BP, NLRX1, EOGT, LENG8, TOR1AIP1,
KRI1, NRDC, GGNBP2, TIRAP, ASGR2, PDCD7, C22orf23, AGPAT2, SLC16A5, MED16, B3GALNT1, BAHCC1, RSRC2, ANXA7, MBD6, MSLN, ACSBG1, DDX55, NPIPB5, STYXL2, LANCL2
